# OAZ3

Organism: Homo sapiens
Source: Harmonizome dataset LINCS L1000 CMAP CRISPR Knockout Consensus Signatures
Set type: gene perturbation
Association: gene-gene associations by differential expression of gene A following perturbation of gene B
Measurement: gene expression by L1000 assay

ornithine decarboxylase antizyme 3. The protein encoded by this gene belongs to the ornithine decarboxylase antizyme family, which plays a role in cell growth and proliferation by regulating intracellular polyamine levels. Expression of antizymes requires +1 ribosomal frameshifting, which is enhanced by high levels of polyamines. Antizymes in turn bind to and inhibit ornithine decarboxylase (ODC), the key enzyme in polyamine biosynthesis; thus, completing the auto-regulatory circuit. This gene encodes antizyme 3, the third member of the antizyme family. Like antizymes 1 and 2, antizyme 3 inhibits ODC activity and polyamine uptake; however, it does not stimulate ODC degradation. Also, while antizymes 1 and 2 have broad tissue distribution, expression of antizyme 3 is restricted to haploid germ cells in testis, suggesting a distinct role for this antizyme in spermiogenesis. Antizyme 3 gene knockout studies showed that homozygous mutant male mice were infertile, and indicated the likely role of this antizyme in the formation of a rigid connection between the sperm head and tail during spermatogenesis. Alternatively spliced transcript variants encoding different isoforms, including one resulting from the use of non-AUG (CUG) translation initiation codon, have been found for this gene. [provided by RefSeq, Dec 2014] (NCBI Entrez Gene Database, 51686)

Increased expression (249):
IGFBP5 NRCAM PCP4 AGR2 TSPAN8 TFF1 COL15A1 IRS2 GAS1 DHRS2 TIMM9 TSPAN13 SLC24A3 SORD MEIS1 MLPH TESC CADM1 CITED2 GREB1 PBX1 UCP2 GPNMB ROBO1 C3
LGALS3BP DPYSL3 ALDH1A3 GUCY2C PCNA GPX2 RAMP1 UPK1B STON1 TFF3 AMIGO2 CYP4B1 ADGRG2 COL11A1 DES EPCAM MTUS1 GALNT12 JAK1 DNAJC12 PDZRN3 DAAM1 WT1 SLC1A3 APOD
CST1 FXYD3 CD55 CFI PRAME LMO3 HSPG2 KRT19 EGFL6 NEDD9 LAMB1 HPGD CNTN1 RNF144A FRS2 GJA1 PLOD2 CEMIP EGR2 SELENOP OLFML3 CAV1 CASP10 CYP26B1 LGR5
FBXO21 NLGN4X PKP2 SVIL LBH KLK11 CEACAM5 PPA1 ABHD4 BLTP2 IRS1 CLDN4 CHRDL1 PRKAR2B CCNG1 AKAP12 COLEC12 MYO1C HOMER1 GCNT3 IGFBP2 PLCB4 SOX17 MXRA5 MCCC2
OSR2 LAMA4 SEMA3C ADI1 RPS27L ITGAV GYG2 SCEL LOC105375355 SCD CEACAM6 SLC6A14 GATA6 DDR2 NEBL TLE2 NPEPL1 MAGEA3 MMP7 GDF15 EPHX1 MGP ID4 ESR1 PPP1R13B
FGFR1 TBC1D16 FRMD4B TSPO PDE8B ARHGAP5 GBP1 CD99 CLGN ZFPM2 RAB33A ALDH3A1 MEIS2 CRISP3 S100P RND3 MGST2 RAB25 GALNT7 SAMD4A TFRC SLC19A2 PEG3 LCN2 PURA
PTGER3 NCKAP1 TCAF1 LRP8 SCNN1A SCD5 GRK5 NKX2-2 SLC2A10 SORBS1 SHC1 CD46 RHOB APPBP2 LYZ RARRES2 NR0B1 RESF1 VLDLR MITF CCNB1 CAV2 RBMS1 HTR3A CALB1
RPS6KA5 STEAP1 INSM1 SSPN RRBP1 PLAAT4 FNBP1 HSPB8 ITM2A FOXA1 FILIP1L BIRC2 MEN1 HSPB7 STXBP6 PGAP1 RGS16 GLUL KLK10 ABCC4 GAB2 CDK5R1 RNASET2 PAGE4 RERE
CLU KRCC1 SYT1 ATP2A2 HIPK1 DCHS1 IGF1 CLDN1 CST4 CEBPB SOX13 GALNT3 MSLN IL6 SCUBE2 TYMS GRP TLCD3A IDO1 MAF DHDDS NPTXR MEG3 SULF1 DLK1
ZBED2 CP FNBP1L MSMB SOBP HMGCS1 TMEM70 AFF1 CADPS2 ANXA3 CXCL13 GDPD3 OBSL1 JCAD HS2ST1 SCGB1A1 CFLAR TM7SF2 CTSC FOXO1 DHRS9 TGM2 KCNK3 TNS3

Decreased expression (249):
CA2, KRT14, MEF2C, CXCL14, XPO7, DIPK1A, OXA1L, FGFR3, ANPEP, KRT5, CDCA4, S100A2, KRT17, CHP1, SERPINA1, IFITM2, UGT2B15, IFIT1, LGALS1, ACOT9, PCK2, VNN1, DEFB1, CHI3L1, SIRT3,
PDE4B, HMGCS2, PLBD1, ARG1, IFITM3, KLF2, KRAS, FCN1, ITGBL1, AK1, AQP3, CTSZ, UGT2B28, PTPRE, SLC22A4, UGT2B17, EFHD1, PLIN3, RBM3, JCHAIN, PDZK1, GABRP, FHL1, FABP1, AK5,
LTF, ERG, GOLT1B, STC2, BBOX1, ADH1C, F2RL1, SELL, STK10, EMP3, ANO10, SH3BGRL3, KRT6B, GGH, SLC3A1, CD52, PROM1, DEPP1, SLC38A1, IL7, ZG16, CD9, EREG, SLC25A13, FSCN1,
SLC6A8, SLC47A1, NFKBIE, CD59, ACAT2, BLNK, RAPGEF5, MED6, UGT2A3, ZNF91, NRIP3, HPRT1, NETO2, ALB, OSBPL1A, CRHBP, CLCA1, MICB, GSTA1, MT1E, SLC37A4, ANG, NTRK2, AMDHD2, FMO5,
ENG, BHMT, C9, ARPP19, SLC2A5, RGS2, HIP1, SORL1, SOX9, DSE, AQP9, CTSS, NDUFA9, IFI30, RTN4, RAB14, CDC42, HPR, CAVIN3, IMPA1, ZBTB43, HOXC10, EIF3F, SPA17, PPFIBP2,
CYP3A4, GBA3, FBN2, ISG15, TMEM45A, BHMT2, H1-0, RAB40B, VIM, AZU1, GLTP, THBD, IKBKE, MARCHF8, AREG, TPM2, SDC2, ANXA5, SLC4A1, ORM1, ALDOB, UGT2B4, PCCB, FMO3, CRP,
C6, RIOK3, NT5DC2, YIPF5, F2R, GAL, TLR4, PLEKHA1, SOCS2, KCTD5, SPINK2, LSP1, CRIP2, GALNT6, IL6R, KRT6A, DPYS, HMBS, CEP57, CCP110, TTR, ZNF277, CTSG, OASL, TMEM38B,
OAT, UPB1, CCDC198, LDOC1, DCPS, PCK1, DAD1, GUCY1A1, SLC38A4, MST1, NR3C2, PBX3, EIF2S3, PITX3, ENC1, CD34, FXYD2, SERPINI1, GOT1, MRPL28, PBLD, SPINK1, SCPEP1, TMEM140, SYNE3,
SERPINA7, PCLO, ABCG2, DCLK1, FABP7, NRG1, IGFBP6, TADA2A, KLF7, SIAH1, ETNPPL, MEF2A, CEP70, EHD4, H2AZ2, HPS5, SI, CASP2, ACAT1, PRR7, PDE2A, ZNF22, COPS7A, C5AR1, RFTN1,
APCS, RETREG1, UQCRC1, RPA3, A1CF, ECI2, ZNF44, HMGN5, RSL1D1, MAN1A1, TSPAN7, UROD, NES, ID3, F12, PAH, TICAM1, FXYD5, CYP27B1, PLAT, LGALS13, TSPAN5, GSDME, CYP27A1

Link: https://ncbi.nlm.nih.gov/gene/51686
